Gene set: CRCGN012_HEPG2_24H:H14
Species: Homo sapiens
Database: Harmonizome dataset Carcinogenome Chemical Perturbation Carcinogenicity Signatures
Description: scopolamine hydrobromide tri-hydrate 20.0 um perturbation at 24 h in HEPG2 (Carcinogenome)
Set type: small molecule perturbation
Association: gene-small molecule perturbation associations by differential expression of gene following small molecule perturbation
Measurement: gene expression by L1000 assay

Increased expression (26):
- MLLT11 (MLLT11 transcription factor 7 cofactor)
- BACE2 (beta-secretase 2)
- MAMLD1 (mastermind like domain containing 1)
- STK10 (serine/threonine kinase 10)
- RELB (RELB proto-oncogene, NF-kB subunit)
- CSK (C-terminal Src kinase)
- NOSIP (nitric oxide synthase interacting protein)
- PMM2 (phosphomannomutase 2)
- NOTCH1 (notch receptor 1)
- AMDHD2 (amidohydrolase domain containing 2)
- ATP11B (ATPase phospholipid transporting 11B (putative))
- DIPK1A (divergent protein kinase domain 1A)
- H2BC12 (H2B clustered histone 12)
- EPHA3 (EPH receptor A3)
- SIRT3 (sirtuin 3)
- STIMATE (STIM activating enhancer)
- NR1H2 (nuclear receptor subfamily 1 group H member 2)
- NUDT9 (nudix hydrolase 9)
- NMU (neuromedin U)
- GPER1 (G protein-coupled estrogen receptor 1)
- BCS1L (BCS1 ubiquinol-cytochrome c reductase complex chaperone)
- ZNF813 (zinc finger protein 813)
- ZNF589 (zinc finger protein 589)
- TPD52L2 (TPD52 like 2)
- COQ3 (coenzyme Q3, methyltransferase)
- PPARG (peroxisome proliferator activated receptor gamma)

Decreased expression (33):
- GDF15 (growth differentiation factor 15)
- CASP7 (caspase 7)
- SLC35F2 (solute carrier family 35 member F2)
- LDHD (lactate dehydrogenase D)
- DNAJA3 (DnaJ heat shock protein family (Hsp40) member A3)
- LOC124907782 (dual specificity protein phosphatase 22)
- PECR (peroxisomal trans-2-enoyl-CoA reductase)
- CDC20 (cell division cycle 20)
- DSG2 (desmoglein 2)
- CCNB1 (cyclin B1)
- CNDP2 (carnosine dipeptidase 2)
- C2CD5 (C2 calcium dependent domain containing 5)
- DHRS7 (dehydrogenase/reductase 7)
- PPP2R3C (protein phosphatase 2 regulatory subunit B''gamma)
- IARS2 (isoleucyl-tRNA synthetase 2, mitochondrial)
- ST6GALNAC2 (ST6 N-acetylgalactosaminide alpha-2,6-sialyltransferase 2)
- PRPF4 (pre-mRNA splicing tri-snRNP complex factor PRPF4)
- TOMM34 (translocase of outer mitochondrial membrane 34)
- RFC2 (replication factor C subunit 2)
- THAP11 (THAP domain containing 11)
- HMG20B (high mobility group 20B)
- CCDC86 (coiled-coil domain containing 86)
- TERF2IP (TERF2 interacting protein)
- CCNB2 (cyclin B2)
- HACD3 (3-hydroxyacyl-CoA dehydratase 3)
- FBXL12 (F-box and leucine rich repeat protein 12)
- DUSP6 (dual specificity phosphatase 6)
- NR2F6 (nuclear receptor subfamily 2 group F member 6)
- MAP4K4 (mitogen-activated protein kinase kinase kinase kinase 4)
- OXA1L (OXA1L mitochondrial inner membrane insertase)
- PLK1 (polo like kinase 1)
- CHMP4B (charged multivesicular body protein 4B)
- CD58 (CD58 molecule)
